Organism: Homo sapiens
Source: Enrichr library LINCS L1000 Chem Pert
Set type: genes differentially expressed after treatment with a drug or compound
Resource: https://clue.io/

Up-regulated or higher (80):
AAK1, ABHD6, ACD, ADGRG1, APOBEC3A, ARHGAP12, ARSD, BCKDHB, CAD, COL4A3, COPS7B, COPS8, CPOX, CRTAP, CSK, CYLD, CYP1A2, CYP2E1, DICER1, EPOR, FBXO7, FBXO9, FSD1, GAPDH, GMFB,
GTPBP8, HNRNPH2, HUNK, HUS1, IFI44, IGHMBP2, IL16, IL6ST, INTS9, ITCH, ITGB1BP1, JPT2, KCNJ16, KCNK15, KCNK5, KDM4A, KIF22, KLHL9, KNG1, LAP3, LEPR, MAMLD1, MAP3K7, MAPK1IP1L, MYCBP2,
NASP, NPEPL1, NPRL3, NRXN2, NTRK2, OGT, OSBPL7, PGAM1, PGGT1B, PHKA1, PKLR, PLIN3, PRPF18, REEP4, RELB, RPA1, RREB1, SEC63, SERPINA6, SIGLEC8, SOS2, TAOK1, TAPBPL, TXNRD1, UBR7,
WSB2, YME1L1, YRDC, ZNF10, ZNF493

Down-regulated or lower (40):
CREBBP, CAV1, AP1M2, DSCR4, KDM3A, CAV2, ZNF862, HHEX, STAMBP, DNAJC9, DSC3, DHRS2, CLDN7, ACSBG1, CIB2, CREBZF, ATF4, ATRX, NOS3, ARHGAP35, ARL2BP, GTF2E2, CASP10, DLEC1, NMT1,
COL8A1, GNG11, CDH2, ZNF91, BBX, EHD1, ARHGEF6, IDH2, NTRK2, FZD1, ARHGAP25, HCG4B, RETREG2, ART3, DPYSL3

Gene list: CPC003 HCC515 24H-ritodrine hydrochloride-10.0
